Gene set: CPC006 COV644 6H-bjm-ctd2-9-10.0
Species: Homo sapiens
Database: Enrichr library LINCS L1000 Chem Pert
Set type: genes differentially expressed after treatment with a drug or compound
Resource: https://clue.io/

Up-regulated or higher (87):
LONP2, RPAP1, SMYD3, CD44, EMC7, SRPK3, XPNPEP2, NOX4, HUS1, NRP1, PTPN21, ATXN1, SLC38A6, OGFRL1, ATP1A1, TM9SF1, TM2D3, RFC5, MIIP, AURKA, APBA1, EN1, PPP1R13L, DTNA, C11orf71,
CD80, PPIL2, NEU2, PPFIBP2, HEMK1, BIRC5, COCH, TMEM106C, CEP72, PLSCR2, HYMAI, HOMER2, PATJ, QKI, ARHGAP35, ASAP2, NALF1, CARMIL1, MAB21L1, FTSJ1, TGOLN2, LETM1, CCDC59, TGM2, LSM14A,
TNFAIP8, AHCYL2, KIF18B, ABR, PLXNB1, ITIH4, ARHGAP33, BTN2A2, DPF2, PRCP, SLC29A1, CALU, ARHGAP22, ATP5F1D, ARID5B, GYG2, DLEC1, PPP1R14B, MELK, LOXL2, MRFAP1L1, ALDH4A1, NOX5, HUNK, LAP3,
PPP1R14D, LHFPL6, ECPAS, RIMS2, NABP1, IFNA14, PPIA, PHKB, KPNA2, ARHGAP19, HAVCR1, APEH

Down-regulated or lower (66):
- BCL7A (BAF chromatin remodeling complex subunit BCL7A)
- EMP1 (epithelial membrane protein 1)
- EGFR (epidermal growth factor receptor)
- CGREF1 (cell growth regulator with EF-hand domain 1)
- ZNF862 (zinc finger protein 862)
- DCTN1 (dynactin subunit 1)
- ZNF821 (zinc finger protein 821)
- PLPP1 (phospholipid phosphatase 1)
- CALR (calreticulin)
- CRB1 (crumbs cell polarity complex component 1)
- CDC25A (cell division cycle 25A)
- APOC4 (apolipoprotein C4)
- DNAJC9 (DnaJ heat shock protein family (Hsp40) member C9)
- KAT6A (lysine acetyltransferase 6A)
- CHD9 (chromodomain helicase DNA binding protein 9)
- ZNF274 (zinc finger protein 274)
- CDKN2A (cyclin dependent kinase inhibitor 2A)
- DENR (density regulated re-initiation and release factor)
- AP3S2 (adaptor related protein complex 3 subunit sigma 2)
- CAPN1 (calpain 1)
- CAPZB (capping actin protein of muscle Z-line subunit beta)
- C6orf62 (chromosome 6 open reading frame 62)
- C9 (complement C9)
- CD55 (CD55 molecule (Cromer blood group))
- H3C11 (H3 clustered histone 11)
- DCAF6 (DDB1 and CUL4 associated factor 6)
- COL6A1 (collagen type VI alpha 1 chain)
- HDGFL3 (HDGF like 3)
- TJP1 (tight junction protein 1)
- EML3 (EMAP like 3)
- CALM1 (calmodulin 1)
- ASGR2 (asialoglycoprotein receptor 2)
- BCAT1 (branched chain amino acid transaminase 1)
- QTMAN (queuosine-tRNA mannosyltransferase)
- ATF4 (activating transcription factor 4)
- CDK2 (cyclin dependent kinase 2)
- ESRRA (estrogen related receptor alpha)
- CASKIN2 (CASK interacting protein 2)
- AURKA (aurora kinase A)
- SNX13 (sorting nexin 13)
- AAGAB (alpha and gamma adaptin binding protein)
- CLTCL1 (clathrin heavy chain like 1)
- FH (fumarate hydratase)
- MYCBP (MYC binding protein)
- CACNB1 (calcium voltage-gated channel auxiliary subunit beta 1)
- OXSM (3-oxoacyl-ACP synthase, mitochondrial)
- BLOC1S1 (biogenesis of lysosomal organelles complex 1 subunit 1)
- AKR1C1 (aldo-keto reductase family 1 member C1)
- HOOK1 (hook microtubule tethering protein 1)
- RPP38 (ribonuclease P/MRP subunit p38)
- BHMT2 (betaine--homocysteine S-methyltransferase 2)
- DERA (deoxyribose-phosphate aldolase)
- DDX19A (DEAD-box helicase 19A)
- CRYZ (crystallin zeta)
- CES2 (carboxylesterase 2)
- CD68 (CD68 molecule)
- CYP1A1 (cytochrome P450 family 1 subfamily A member 1)
- TGFBR2 (transforming growth factor beta receptor 2)
- GPATCH8 (G-patch domain containing 8)
- IARS2 (isoleucyl-tRNA synthetase 2, mitochondrial)
- CTNNA1 (catenin alpha 1)
- GAA (alpha glucosidase)
- ARHGAP25 (Rho GTPase activating protein 25)
- PRKCQ (protein kinase C theta)
- FOXJ3 (forkhead box J3)
- HSPA1A (heat shock protein family A (Hsp70) member 1A)
